Organism: Homo sapiens
Source: Harmonizome dataset Tahoe Therapeutics Tahoe 100M Perturbation Atlas
Set type: drug perturbation
Association: gene-drug perturbation associations by differential expression of gene following drug perturbation
Measurement: gene expression by RNA-seq

Increased expression (100):
ASPH, MYH9, RNF213, HNRNPA2B1, SMAD3, PLOD2, TXNRD1, NAV2, ABCA1, FNDC3B, TRIO, EXT1, CD44, KCNMA1, CRIM1, SPTBN1, MX1, SEPTIN9, ZC3HAV1, DIAPH3, HIVEP2, FAT1, PKM, EFNA5, MSN,
NRP2, MBNL2, IFI44L, DST, RRM2, ACTN4, MGAT5, TGM2, NFE2L1, CTBP2, AP2B1, IMMP2L, YWHAG, SLC7A11, IFI44, MYOF, RUNX1, HNRNPU, STAT1, SPTAN1, TLE4, CSF1, NFIB, PRKDC, TPM3,
PLEC, DOCK5, EGFR, ASAP2, MAP4K4, IGFN1, JAK1, SLC7A5, SMG1, MPRIP, PALM2AKAP2, GLIS3, APP, HNRNPH1, MCL1, SHB, PAX8, NCAPG2, FLNB, WWOX, SND1, IFIT2, CORO1C, COL4A1, IVNS1ABP,
RAD51B, FUS, PFKP, ANLN, ASAP1, KIRREL3, DOCK1, DDX60L, ANKRD11, ERBIN, PDE4D, IQGAP3, LRBA, VPS13B, UBR4, CNOT1, PLEKHA6, HKDC1, OAS3, SFPQ, NCOR2, ZNF638, FLNA, EEF1A1, NIBAN1

Decreased expression (100):
- IGFBP3 (insulin like growth factor binding protein 3)
- GAPDH (glyceraldehyde-3-phosphate dehydrogenase)
- TMSB10 (thymosin beta 10)
- VIM (vimentin)
- HSPA5 (heat shock protein family A (Hsp70) member 5)
- CP (ceruloplasmin)
- FTL (ferritin light chain)
- ZFP36L1 (ZFP36 like 1 zinc finger CCCH-type)
- AKR1B1 (aldo-keto reductase family 1 member B)
- CCL2 (C-C motif chemokine ligand 2)
- HSP90B1 (heat shock protein 90 beta family member 1)
- ACSL4 (acyl-CoA synthetase long chain family member 4)
- HSPB1 (heat shock protein family B (small) member 1)
- GPC6 (glypican 6)
- TFPI2 (tissue factor pathway inhibitor 2)
- B2M (beta-2-microglobulin)
- S100A6 (S100 calcium binding protein A6)
- RAB2A (RAB2A, member RAS oncogene family)
- CXCL8 (C-X-C motif chemokine ligand 8)
- TPM4 (tropomyosin 4)
- GNAS (GNAS complex locus)
- LITAF (lipopolysaccharide induced TNF factor)
- SPARC (secreted protein acidic and cysteine rich)
- SLC5A3 (solute carrier family 5 member 3)
- PLIN2 (perilipin 2)
- FN1 (fibronectin 1)
- RPL30 (ribosomal protein L30)
- MAP1B (microtubule associated protein 1B)
- PTBP3 (polypyrimidine tract binding protein 3)
- HLA-B (major histocompatibility complex, class I, B)
- STK17A (serine/threonine kinase 17a)
- DSTN (destrin, actin depolymerizing factor)
- RIPK2 (receptor interacting serine/threonine kinase 2)
- HLA-E (major histocompatibility complex, class I, E)
- HSPD1 (heat shock protein family D (Hsp60) member 1)
- RND3 (Rho family GTPase 3)
- FRMD4A (FERM domain containing 4A)
- MTDH (metadherin)
- RAB1A (RAB1A, member RAS oncogene family)
- RABGEF1 (RAB guanine nucleotide exchange factor 1)
- PLK2 (polo like kinase 2)
- EIF1 (eukaryotic translation initiation factor 1)
- ATP1B1 (ATPase Na+/K+ transporting subunit beta 1)
- HIF1A (hypoxia inducible factor 1 subunit alpha)
- ARL6IP1 (ARL6 interacting reticulophagy regulator 1)
- SERPINE2 (serpin family E member 2)
- OXR1 (oxidation resistance 1)
- RPS5 (ribosomal protein S5)
- SDCBP (syndecan binding protein)
- RPL12 (ribosomal protein L12)
- CAVIN1 (caveolae associated protein 1)
- PDIA3 (protein disulfide isomerase family A member 3)
- GCC2 (GRIP and coiled-coil domain containing 2)
- SQLE (squalene epoxidase)
- ATP13A3 (ATPase 13A3)
- MRPS6 (mitochondrial ribosomal protein S6)
- CKAP4 (cytoskeleton associated protein 4)
- MINDY2 (MINDY lysine 48 deubiquitinase 2)
- ACBD3 (acyl-CoA binding domain containing 3)
- TFPI (tissue factor pathway inhibitor)
- CHCHD2 (coiled-coil-helix-coiled-coil-helix domain containing 2)
- DEGS1 (delta 4-desaturase, sphingolipid 1)
- SCD (stearoyl-CoA desaturase)
- PALLD (palladin, cytoskeletal associated protein)
- MDM2 (MDM2 proto-oncogene)
- GDF15 (growth differentiation factor 15)
- RAI14 (retinoic acid induced 14)
- CALU (calumenin)
- COL8A1 (collagen type VIII alpha 1 chain)
- ACTG1 (actin gamma 1)
- RPS8 (ribosomal protein S8)
- TRAM1 (translocation associated membrane protein 1)
- CTSD (cathepsin D)
- TPT1 (tumor protein, translationally-controlled 1)
- CADM1 (cell adhesion molecule 1)
- TTC3 (tetratricopeptide repeat domain 3)
- RPL19 (ribosomal protein L19)
- CAV1 (caveolin 1)
- CD63 (CD63 molecule)
- RPL35A (ribosomal protein L35a)
- ARPC2 (actin related protein 2/3 complex subunit 2)
- RTN4 (reticulon 4)
- ZC3H15 (zinc finger CCCH-type containing 15)
- GOLGA4 (golgin A4)
- MMP7 (matrix metallopeptidase 7)
- LMAN1 (lectin, mannose binding 1)
- LIMS1 (LIM zinc finger domain containing 1)
- ICAM1 (intercellular adhesion molecule 1)
- LOC112694756 (uncharaterized LOC112694756)
- PBX1 (PBX homeobox 1)
- ARIH1 (ariadne RBR E3 ubiquitin protein ligase 1)
- TUBA1B (tubulin alpha 1b)
- HLA-A (major histocompatibility complex, class I, A)
- MAP3K2 (mitogen-activated protein kinase kinase kinase 2)
- INSIG1 (insulin induced gene 1)
- GPX3 (glutathione peroxidase 3)
- ARL4C (ARF like GTPase 4C)
- ZCCHC7 (zinc finger CCHC-type containing 7)
- S100A10 (S100 calcium binding protein A10)
- LIMA1 (LIM domain and actin binding 1)

Gene set: Fusidic acid_A498
Fusidic acid perturbation in A498 cell line (Tahoe Therapeutics)
